CPC011 A549 24H-indatraline-10.0
Homo sapiens, Enrichr library LINCS L1000 Chem Pert

Set type: genes differentially expressed after treatment with a drug or compound
Resource: https://clue.io/

Up-regulated or higher (67):
ABL1, ADRB3, AFM, ALOX5AP, AMOT, AMT, AMZ2, ARHGAP28, ARHGAP33, ARID1A, ASMT, ATP2B1, BATF, BCL7B, BEND5, BHLHE40, CA12, CACYBP, CAPRIN1, CASP10, CASQ2, CBFA2T2, CDC20, CDH4, CDK2,
CDS2, CFAP45, CHRDL1, CHRNG, CIZ1, CLCN7, CLEC7A, CLPX, CLTA, COL1A1, CR2, CRISP3, CRK, DLGAP1, DLGAP4, DNAJC9, DPYD, DSG2, DYNC2LI1, DYNLL1, EIF5A, EP400, EPRS1, FICD, GHR,
GMNN, GNAI3, GNB5, GPR12, HBB, ITGA8, LRP3, MSH6, NAXD, NOTCH1, NRF1, PRB1, PTGER4, RPL39L, SMYD3, SPP1, TATDN2

Down-regulated or lower (36):
AGO2, GOSR1, IPO7, TRPM3, ANK2, FOXC2, FOXG1, DDX3X, PPP2R5C, NTRK2, PRDM2, REX1BD, EID1, PPP2R5B, PYY, ARHGAP19, ASPN, HOXD10, TRAM2, PTMA, SPICE1, CDC14A, ZNHIT2, PGGT1B, PHC1,
OGT, ADGRG1, ANGPT2, ZNF783, ITCH, LOC100508797, ASAP2, MVB12B, ADAMTS7, NALF2, GAPDH
